# BRD-K55508908

Organism: Homo sapiens
Source: Harmonizome dataset LINCS L1000 CMAP Chemical Perturbation Consensus Signatures
Set type: small molecule perturbation
Association: gene-small molecule associations by differential expression of gene following small molecule perturbation
Measurement: gene expression by L1000 assay

Increased expression (210):
CDH18 PCDH8 HTR7 BMP5 TMEM268 ARAP3 GUF1 ERVMER34-1 EFNB3 HSPBAP1 RRP15 CHML MAGEA1 CAVIN3 FRZB POLR3G TGFBI RGS12 SEPTIN10 CPA4 MAP2 KCNMB4 AGAP1 ADGRG1 DACH1
ADAM2 CRHR2 LY6G6C TRAPPC8 FN1 PPT1 PRM1 FOXF2 PLK2 DKK1 TNFRSF21 SOD3 TSSK2 RAB11FIP5 TMEFF1 PTPRG TMEM33 STK32B PTH2R COX7C ALDH1A2 GNPDA1 QTRT2 NOP14 ATG3
ASB9 ZMAT4 RHOQ GPALPP1 AFDN-DT ALDH1A3 SOX14 GABRA2 CHRNA9 CCIN TRMT61B CYB5R2 PDE4D PPEF1 CDK17 FAM186A TMA16 CRCT1 GNS DDX10 NPPC TMSB10 CAPRIN2 DSG1 SLC6A4
CUX2 IGF1R CORIN EIF4E CARD10 POPDC2 PGGHG SOX5 ATF1 CCDC91 SLC25A32 TUSC3 NAGPA NCK2 TSKS PARN TBC1D30 ADAM3A TYRP1 LILRA1 ALOX12B FNDC8 KCNB2 ZNF236 CEP112
SYNGR4 CDH4 STAG1 ZNF804A TNN CAPN6 GRIN2D SCNN1B GABRG2 OGN SUPT3H MPDZ WNT1 RBFOX1 IVL FKBP11 NDE1 SPINT3 RPL26 NELL1 KERA WWP1 PRM2 FGF13 C6orf15
TM4SF1 HESX1 ODR4 IRAK1 MCF2 PUS7 PPY2P FGF8 NFKBIE COQ2 FCGR3B C1orf21 ZBTB25 TWNK LRIT1 TSPAN8 RAB40AL FRAS1 RNASEH1 PTK6 FOXF1 SNAPC5 ARID5B KNOP1 NEDD4L
CHAD PLXNC1 ALDH4A1 KL PDLIM1 FSTL1 SLC6A14 MAGEC1 NPR3 MAGEC2 SHOX2 PHLDA1 S1PR5 EGR2 CHRM3 NEUROG1 TBR1 NAA16 ZNF189 PKP1 NXPE3 ZNF8 DNPEP SPON2 KLF10
PLSCR2 LRRC20 METTL9 PDIA2 DKK4 CCNJL RHOBTB2 CDC42EP1 PDX1 ART3 NECTIN3 OR1F2P ATXN3L ADM2 FEZ2 KRT33A SLC4A8 LYZL6 TFAP2A MCTP1 FSCN2 CETN3 PIGG BAIAP2 SCN11A
CHMP3 ZNF711 CDH5 NECAB3 NPY2R F2RL1 TEX14 TRIOBP UBE2N FN3K

Decreased expression (234):
DIRAS3 PSMD3 NUP133 MAP3K5 CCT8 PSMC4 APMAP SUGP1 KIDINS220 WIPF2 FOCAD PRCC KIF2C NSD3 MAP1A USP47 ANKRD13C-DT RBM42 DDB1 KDM1A GLG1 RAF1 SF3B2 NPLOC4 IRAG2
PPME1 SUMO1 GNB5 TBC1D2B TIAL1 SLC23A2 WHR1 ZNF335 MKI67 CAPN1 CPSF4 DEPTOR GCLM RPS11 PBX3 ILK UNC119B TYK2 VCP CDC20 CCT3 GH2 TPX2 CCDC81 SSBP3
GPRIN2 NKRF PASK CLK3 GORASP1 RNASEL SLC1A1 POLDIP3 PSMB3 MKRN2 COX8A CCR2 CSNK2A2 SCUBE3 ANKRD46 EYA3 ZNF862 CTR9 GSDMB CDK12 OTUB1 CD82 SOD1 ZC3HAV1 PRAMEF10
AAMDC RPA2 CWC25 GP1BA CRKL CLIP2 PCYOX1 SART1 AMBRA1 TERF2 CDCA8 RHOG COPB1 NCOA3 DDHD2 RSBN1 ABCB6 ZNF451 RANBP10 USF2 PAK4 RTN3 THRA CPT1A CSF1
TRIM21 RBM4B PPP1CA SAMD14 DEPP1 ALDH9A1 TMCC2 CPD BMX RGS13 WAS LMTK2 SEC13 DDX24 PRTN3 NCAPD2 RBM25 MOGAT2 PPP6R3 VPS13D RRAGA GPI GNG7 KIFC1 DNAH6
VPS33B MYCBP2 CRYGB AKR1A1 GPATCH1 PLCG2 NHERF1 POLR2L TSC2 PTPN1 NASP SOCS1 KIFAP3 PRRC1 GRAMD2B CEP131 TOP2A PSMD2 H2AX EIF4A3 FCHSD2 UVRAG CA2 PPP2R1B MAGED1
PRPF6 PLPBP BAZ1B WRAP73 PIK3R1 ZFY ZNF273 NADSYN1 PNPLA2 HUWE1 AQP1 CIITA ARHGAP44 CSK VPS16 PTK2B ANKRD6 TTC3 USP11 GMPR2 CLEC11A MYBL2 MPO RAB14 GYS1
UBE2Q1 CDK2AP2 SON NTRK2 GBE1 PSMC1 BRINP2 LIG1 DHX9 HOXB3 CHD4 RPS19 ILRUN HARS1 TP53BP2 ZDHHC11 ACAP1 CHD8 RRM1 HSD17B3 ZNF195 KIF4A M6PR PSMB4 PHF21A
COL4A4 LTA ACVR2B TERF2IP PSRC1 CTSG USH1C TARDBP DPP3 LRRC59 FNDC3B TBCB PEF1 ABCB7 SAFB P4HA2 KCTD20 AKAP9 POLR2C USP16 TNFRSF10D CGREF1 ZNF16 CHST4 CTSB
ZNF507 CHI3L1 ADA PSMD13 NNT MRPL4 HTR6 TRIM28 CRELD1
